Organism: Homo sapiens
Source: Enrichr library Sciplex Drug Perturbation Signatures 2025
Set type: genes differentially expressed after treatment with a drug or compound
Resource: https://jaspar.elixir.no/

Up-regulated or higher (500):
TFPI2, ARHGEF7, URB1, CENPV, AGR2, RCOR1, AMBRA1, HACD3, EEF1D, SRRM2, ZNF148, TCF25, PDE8A, KPNA1, PKP4, LIN52, CYBA, PAFAH1B1, CELSR1, NUP107, MBTD1, RPL8, EIF3K, ABCC2, STAG2,
JAK1, MRPL30, RNF111, CEACAM6, NEBL, VMP1, HLA-E, VRK2, ARFGEF2, SRPK2, CAPZB, MYO19, STIP1, TMSB10, PRRC2C, IGF2BP3, SIPA1L1, ZER1, DIAPH2, RPS29, C1RL, KMT2A, TPI1, GNPDA1, TBC1D4,
CENPE, SAP130, CIP2A, MKI67, TUFM, CCDC138, RFWD3, ATP1A4, TOP2A, PRKCI, LRP8, PTGES3, GNAQ, FBXO11, TUBA1C, DIAPH3, KANK1, PRPF40B, NDUFB10, KIF4A, KRT18, SLC25A45, SLC19A1, RAP1GDS1, ZNF43,
TMEM245, CHD4, ATP1B3, CDC45, USP8, OSBPL3, UBE2E1, NR3C1, NFIB, LIMS1, PHACTR4, REL, ADAM10, CANX, SCAMP2, PDE10A, PRELID2, PDE4B, NCAPD2, SETX, CCDC88A, EXT1, DHDDS, CBX1, ACTN4,
RPL38, ARHGAP11B, MBNL1, ILF3, ARMC9, MAP7, E2F3, KIF18A, NUP88, SKA2, ELOVL6, CD109, SENP6, KRT81, HELLS, IKBKB, SOS2, PFN1, MIS18A, ARPC2, USP42, RB1, MLLT10, RHOT1, MAP2K1,
CNTLN, RPL30, ATG14, SCARB1, USP47, STAT1, MAN2A1, APRT, NDUFS6, SNX5, MGST3, NOP56, LIMCH1, SEC11A, MAP4, YWHAE, SLC9A7, LSM12, MCM8, PSMD8, MYH10, MED13, MED13L, PI4KA, ASPM,
NDUFA1, FTH1, TPM4, PKM, SRPK1, DDX6, SCD, PDIA6, ZNF451, SEMA3C, SNX29, POLR3A, AGO2, HEATR1, NCOA3, MYO1E, DLG1, EXT2, YWHAZ, RHOBTB1, CLIP1, SDHC, KLHDC4, ZRANB3, FLNA,
DNM1L, TLN1, TRIR, EEF1B2, ZZEF1, H2AZ1, CEP152, STAU2, MAD1L1, CDC6, TMEM120B, IGSF11, C1D, ELF2, ALCAM, ANXA1, MYO10, FDPS, PACSIN2, CPT1A, NMT1, MIS18BP1, NPEPPS, CCNK, KPNA2,
POU2F1, PTGR1, TTC23, IGF1R, CCNT2, YWHAG, CLTC, CHD9, BRCA1, GJD3, CDC123, BRIP1, CEMIP2, DCAF6, TOP2B, USP9X, AHCYL2, ACSBG1, RFC5, ENO1, PSME4, SEMA3A, SOCS6, FBXO34, RRBP1,
NEB, EEF1A1, STRN, USP54, DNAJC5, IQGAP2, DCAF7, UBB, CUEDC1, CADM1, CTCF, RSRC1, RRM1, TNFRSF1A, PTPRM, NUP42, MPHOSPH10, DHX8, YBX3, UBE2G1, ZSWIM9, NIPA1, MYL6, IQGAP1, SIPA1L3,
ECPAS, WWC1, FBXO36, NCOA2, SEL1L, NT5C2, AURKA, RBMS1, CSGALNACT1, EXOC6B, KCTD3, CNIH1, RNGTT, FANCI, LARS2, ANXA2, TBC1D16, ABHD12, BRCA2, MEF2D, MCL1, NUMB, PTPRJ, KATNBL1, ZNF680,
CHCHD3, SH3D19, TKT, RAB10, HIVEP1, PIR, RPS5, ACTG1, TMA16, VPS53, PRRC2B, UTP14A, PDE7B, RPLP1, BMPR2, CALM1, MCM10, PRTG, MLH1, HUWE1, MUL1, SMURF1, SBF2, SFTPA2, CTNNA1,
ACACA, S100PBP, PIK3CB, EIF5AL1, P3H2, PRR11, PDE4D, SPC25, GIPC1, NCKAP1, MAP4K2, INAVA, MCU, CEP350, PAICS, ZDHHC20, PUS1, GXYLT1, PUS7, DNMT1, CAP1, PPP2R5C, RPL15, CBFB, CD151,
LMNB1, METTL23, DYNC1H1, AP2B1, GATAD2B, TNRC18, LPP, AADAC, TANC1, TRAPPC9, MGST1, BAZ1A, NEDD4, MED6, DCTN1, MAPKAPK5, CAMKMT, ACTN1, CPNE4, PTOV1, TCF7L2, MGA, RAD51B, SPTAN1, DNMBP,
SLF2, KIF14, TFCP2, LARP1, MTOR, MMS22L, PBX1, DCDC2, CAVIN1, UTRN, ECT2, CNOT6, MARCHF5, DCLK2, TANGO6, AKAP8L, MBOAT7, CKAP5, ALDH3A2, S100A10, SMYD4, VPS13B, MAP1B, NIBAN2, PCBP2,
CEP128, RB1CC1, PROC, NOP58, CNNM2, MSH2, EMSY, RPS9, TNPO2, PTPN14, SACS, LBR, UACA, ERC1, MANBA, DEPDC1B, CSNK1G3, BICRAL, AKR1C3, NUSAP1, ATP5F1B, ACBD6, CENPP, RNF115, FANCC,
RPS28, CXXC1, GTF3C1, CLYBL, BRWD1, GDNF, FTL, TMEM181, PPM1D, CAPN1, RHPN2, XPO1, MED15, GPHN, ESF1, FCHSD2, TPM3, TMEM44, NDUFAF2, ACOT9, IFT81, VPS72, MSRA, LIMK1, TRRAP,
HNRNPR, SNRPA, FAM107B, KLF5, REV3L, ACIN1, EREG, BRD2, NRDC, RPL18, GULP1, ALDH3A1, RDX, TBX3, NIPSNAP1, SERPINE1, MFSD12, TOMM70, KIF2A, ANKRD17, DDX42, MORF4L1, AOPEP, PROCR, CSNK1A1,
LMBR1, ITGB3BP, ATP11A, ZSWIM6, KPNB1, PDSS2, SH3RF1, IMPA1, RNASE12, MEGF8, PUM3, RPLP0, SNX25, SPIRE1, CCDC57, SNRNP70, CLASP2, UBE2Q2, PBX3, CEP250, WIPF1, OGG1, DUSP5, KRT8, NUCB1,
ENAH, HSPB1, MTMR14, MAPKAP1, NTMT1, PARN, METTL16, ILRUN, EIF5B, CLEC16A, PDE3A, SGCD, GSPT1, G3BP1, NFIA, STEAP3, TSG101, KLHDC10, TUSC3, JMJD1C, VIM, ITSN1, BSG, SPTBN1, YTHDC2

Down-regulated or lower (500):
AAK1, ABCC3, ABI2, ABL2, ABTB2, ABTB3, ACAD10, ACYP2, ADAM17, ADAM9, ADGRG6, AGAP1, AGPS, AK1, AKAP13, AKR1C1, AKT3, ALDH1A1, ALDH3B1, ANK3, ANKFY1, ANKLE2, ANKRD30A, ANKRD44, ANKS3,
ANTXR1, AP2A2, APLP2, APMAP, APP, ARFGEF1, ARHGAP12, ARHGAP17, ARHGAP26, ARHGAP32, ARHGAP5, ARHGEF28, ARIH1, ASAP1, ASH1L, ASPH, ATOSA, ATP2A2, ATXN2, ATXN3, AVL9, B4GALT5, BABAM2, BIRC6, BLVRB,
BMPR1B, BRAF, BRD4, BRI3BP, BZW1, C5, CA12, CACNA1D, CALD1, CAMK2D, CAMSAP2, CBFA2T2, CCT5, CD44, CD63, CD81, CDC42BPA, CDK17, CDK5RAP1, CDK6, CELF1, CHD3, CHD7, CHRNA5, CHST11,
CLASP1, CLIP2, CLPX, CLU, CMTM4, CNTNAP3B, COL4A5, CP, CPNE8, CPSF7, CRIM1, CSDE1, CTDSPL, CTSB, CUX1, CYB5B, CYP4F3, CYRIB, DAPK1, DCAF10, DDX46, DGKD, DHX57, DHX9, DIP2B,
DIS3L2, DNAAF9, DOCK1, DOCK5, DUSP16, EBF1, EGFR, EGLN1, EHBP1, EIF2AK2, EIF4G1, ELMO1, ELOF1, ELOVL5, EML2, EML4, ENOSF1, ENSA, EPHX1, EPS15, ETF1, ETV4, ETV6, EVA1C, EXOC2,
EXOC6, FAM222B, FBXL17, FBXL20, FBXL5, FCGBP, FGD4, FGD6, FGL1, FHIT, FLVCR1, FMN1, FMNL2, FN1, FNBP4, FNDC3B, FOCAD, FOXN3, FOXP1, FRK, FRMD3, FRS2, FUT8, GALNT10, GANAB,
GCLC, GCLM, GCNT2, GDI2, GFPT1, GGNBP2, GLG1, GMDS, GNB1, GNG12, GOLGB1, GOLPH3L, GPATCH8, GPBP1L1, GPC6, GPCPD1, GPRIN3, GPX2, GSR, HERC1, HGD, HIBADH, HIF1A, HIP1, HIPK2,
HLCS, HNRNPUL1, HOMER2, HSDL2, HSPA9, IMMP2L, INTS1, INVS, IPO9, IQCJ-SCHIP1, IREB2, IRS2, ITGA3, ITPRIPL2, KANSL1, KAT6A, KCNT2, KDELR1, KHDC4, KIF13A, KIF21A, KMT2C, KTN1, LCOR, LGALS12,
LGR4, LHFPL2, LINGO2, LITAF, LMAN1, LMNA, LPGAT1, LRBA, LRMDA, LRP10, LRP6, LRRFIP2, LTBR, LUC7L3, LYPLA1, MAP2K4, MAP2K5, MAP3K2, MAU2, MDM2, MECP2, MEGF9, MEIS3, METAP2, MFSD6,
MGLL, MGRN1, MICU2, MINDY2, MKLN1, MMAB, MPG, MPHOSPH9, MSI2, MTCL1, MTDH, MUC5AC, MUC5B, MUSK, MYO1B, MYO1D, MYO6, MYO9A, NBEA, NBEAL1, NCEH1, NCOR1, NCOR2, NF1, NFAT5,
NFATC3, NFE2L2, NKTR, NLN, NPC1, NR6A1, NRCAM, NRG1, NSD2, NSRP1, NSUN6, NTN4, NUP160, NUP93, NUS1, OLA1, OPA3, OPHN1, P3H4, P4HA1, PABPC1, PAFAH1B2, PALLD, PAPPA, PARD3B,
PARP6, PCDH9, PCED1B, PCGF5, PCM1, PCMTD1, PCNX2, PDE7A, PDE8B, PDXK, PDZD8, PEAK1, PHACTR2, PHB2, PHC3, PHF21A, PHGDH, PHLPP2, PIP5K1A, PISD, PKN1, PLA2G4A, PLCE1, PLEKHA6, PLEKHH2,
PM20D1, POGZ, POLA1, POLDIP3, PON2, POTEF, PPARG, PPM1B, PPM1G, PPP1CA, PPP2CB, PREPL, PRKAA2, PRKCA, PRPF8, PSD3, PSEN1, PSMD12, PSMD5, PTBP2, PTBP3, PTER, PTGES2, PTK2, PTPN12,
PTPN4, PTPRA, PTRH2, PUM2, R3HDM2, RAB11FIP1, RAB3GAP2, RABEP1, RALGAPA2, RALGAPB, RALY, RARS1, RASAL2, RBFOX3, RBL2, RBM6, RBMX, RBPMS, RFX2, RFX7, RGS20, RHEB, RHOQ, RIN2, RLF,
RNF145, RNF216, RNF34, ROCK2, RORA, RPH3AL, RPL12, RPL13A, RPL37A, RPRD1A, RPS14, RPS16, RPS17, RPS19, RPS2, RPS8, RRAS2, RTF2, RTN4, RTTN, SAE1, SAMD4A, SATB2, SCAF11, SCN9A,
SDCCAG8, SEC31A, SEL1L3, SEPTIN11, SEPTIN9, SERINC5, SETBP1, SFXN5, SGPP1, SH3PXD2A, SHLD1, SIK2, SLC12A2, SLC22A23, SLC22A3, SLC23A1, SLC25A2, SLC25A3, SLC35F3, SLC38A1, SLC38A10, SLC38A2, SLC39A11, SLMAP, SLX4IP,
SMAD3, SMURF2, SNRPD2, SNX1, SP3, SPAG9, SPAST, SPATA6L, SPATS2L, SPIDR, SPINT2, SPRED1, SRGAP1, SRSF10, STAT6, STX8, SUCO, SUPT3H, SUPT5H, SURF4, SYAP1, SYNJ2BP, SYNRG, SYT1, TACC2,
TAF2, TANC2, TANK, TAOK1, TBC1D5, TBC1D8, TC2N, TCAF1, TECPR2, TFAP2A, TFPI, THRAP3, THSD4, THSD7A, TIMM23, TIMM50, TJP1, TLK1, TM9SF3, TMBIM6, TMOD3, TNFRSF10A, TNPO1, TNS3, TOM1L2,
TPR, TRAM1, TRIP12, TTC28, TUBA1B, TUT4, TXNRD1, UBAP2, UBC, UBE2B, UBE2E2, UBE2M, UBE2R2, UBE4A, UBR5, UCHL1, UGDH, USP25, USP32, USP36, USP37, VARS1, VCP, VKORC1, VPS13A,
WDFY3, WDPCP, WDR33, WDR72, WNK1, WWOX, WWP2, XIAP, XPO7, YEATS2, ZBTB20, ZBTB38, ZC3H7A, ZC3HAV1, ZCCHC7, ZCCHC8, ZFAND6, ZFYVE16, ZKSCAN1, ZNF146, ZNF532, ZNF609, ZNF652, ZSWIM5, ZXDC

Gene list: A549 ELLAGIC ACID 10UM 24H
